Organism: Homo sapiens
Source: Harmonizome dataset Tahoe Therapeutics Tahoe 100M Perturbation Atlas
Set type: drug perturbation
Association: gene-drug perturbation associations by differential expression of gene following drug perturbation
Measurement: gene expression by RNA-seq

Increased expression (49):
DSCAM, THSD4, EPS8, WAC, HUWE1, ENO1, ZNF292, NFAT5, PTMA, GOLGA4, RAB7A, SBF2, GBE1, ANXA2, FTH1, AKAP12, KMT2C, HSP90B1, KANSL1, KMT2E, SMYD3, HNRNPA2B1, RPS6, VIM, ACTG1,
FNDC3B, GNPDA1, RBPJ, ASPH, RAB10, LPP, TMSB10, ANKHD1, SPAG9, HSP90AB1, RUNX1, GAPDH, ARID2, ITGA6, GOLGB1, HERC4, NAMPT, SLTM, RPS24, POTEF, MED13L, EXT1, ROBO2, PARD3

Decreased expression (58):
TRIO, CADM2, CXCL8, SEMA3D, TXNRD1, ERRFI1, HMGA2, DST, AGAP1, SGIP1, CD44, KCNMA1, NALF1, PKM, ZBTB20, RABGEF1, VCL, CANX, PRKCA, ATXN1, P4HA1, ANKRD17, KTN1, TENM3, PEG10,
ZSWIM6, ATP11A, ERO1A, HSP90AA1, FN1, PDE10A, NDRG1, ATP2B1, RPL35A, ARID4B, KYNU, RORA, JMJD1C, MYCBP2, PSD3, FMNL2, PDE4D, ARRDC3, WSB1, EFNA5, PABPC1, UBR5, SETD5, EGFR, ANKRD12,
TPT1, IGF2, PITPNC1, DTNA, CD55, PTK2, MT2A, HSPA5

Set: Ivabradine (hydrochloride)_NCI-H596
Ivabradine (hydrochloride) perturbation in NCI-H596 cell line (Tahoe Therapeutics)
